Sulfadimethoxine
Homo sapiens, Enrichr library LINCS L1000 Chem Pert Consensus Sigs

Set type: genes differentially expressed after treatment with a drug or compound
Resource: https://maayanlab.cloud/sigcom-lincs/#/Download

Up-regulated or higher (246):
KRT15, CLDN10, TBC1D31, GZMH, SFRP1, CRYBG3, NUAK1, THBS2, SLCO4A1, DICER1, C5, SFN, DAPK1, FGG, PFKFB3, SHLD2, IQGAP2, TFF2, SNRPB, TNFRSF17, APOA1, MYBL1, CXCL5, ALDH3A1, DNAJB1,
RHOBTB3, LOXL2, APOH, CXADR, F2R, NOX4, ANXA5, LAMB1, PDZRN3, PAEP, P4HTM, SERPINA1, MYRF, NAMPT, CDC42SE1, REG1B, ADAM12, GALNT12, SMC1A, SLC27A2, HABP2, TGM3, AHSG, MYO5C, ADIPOR2,
DCN, FZD2, PGRMC2, SEC24A, CASP7, LMO2, HSPA1A, F2RL1, HOPX, MANSC1, ABLIM1, PTPN13, PRPS2, KRT7, CDC25B, PLCXD1, NID2, STAC, TYMS, CST6, PIP4K2A, TRIM24, TVP23B, ACSL4, FAP,
LGALS1, PERP, DPP4, PCTP, MYO6, GABRP, MAMLD1, DACT1, ADGRL2, PPBP, ANPEP, GMPS, MMP12, APOB, DPYSL2, FCGR2A, DLC1, MAPK6, FLG, TGFBR3, VCAN, S100A7, ZNF185, TCIM, BASP1,
ALDH1A1, PMEL, CARD10, AQP9, GNLY, PRF1, SLC1A1, KLRK1, PDGFRL, KDM3A, TSPAN4, CBFB, TP53, CLTB, SERPINB6, FSD1, MSH6, STAT4, VTCN1, PCNA, ANKRD28, SKP1, ECM2, FGA, STC1,
PUDP, ZMYM2, TJP1, IER5, RNF6, HSPA6, HMG20B, MMD, CILP, GATA3, HNRNPH1, NUP153, PLS3, RBPMS, RTN1, ACSL1, EMP1, AFP, PDE4A, ALB, SGK1, ECM1, MCM9, SOCS6, HOXC6,
F13A1, ANGPTL2, ZNF266, KAT2B, SAR1A, SCGB2A2, LYPD3, PHLDA2, MME, AGTR1, TDO2, MDFIC, MAP7, TASP1, GNG11, FCER1A, RAD21, TYRP1, APOA2, SCGB1D2, CD38, IL1RN, PDZK1IP1, ZBTB38, MITF,
ZNF586, TWIST1, PDGFD, SPON2, TGFBI, DNAJC12, SMURF2, TRIB2, RAB27A, IGF2BP3, GPX1, CDKN2C, TMC5, ATP7A, TRIM29, GOLGA8H, BICC1, HEATR1, TIMP2, RECK, MEIS2, HSD17B11, GMPR, DCT, RAB11FIP1,
IFI16, FMO1, TNKS, PF4, CSF2RB, ITIH2, FSTL1, TF, ZFAND6, TM4SF1, TPM4, INPP4B, RBP4, PMP22, COBL, KLK6, ACBD3, PDGFRA, SLC25A13, ADM, UBE2E1, ADAM9, SLC35F2, PLXNC1, PCSK6,
PLK2, GAS1, COL10A1, ALDH3A2, ATF5, EGR1, STS, AIM2, FGB, PLIN3, SMYD2, QPCT, PRKD3, SVEP1, USP3, SERPINB2, GALC, PPL, PPP4R1, TMEM123, AZGP1

Down-regulated or lower (246):
A2M, AAMDC, ABI2, ACAT2, ACO2, ACTG2, ADAM15, ADGRA3, ALCAM, ALDH1B1, AMDHD2, ANXA6, APOD, ARFIP2, ARG2, ARMCX2, ASCL1, ATP5PD, ATP6V1C1, ATP6V1D, AUTS2, AZU1, BDH1, BHLHE41, BTG1,
CA2, CAV1, CBLB, CBX6, CCL19, CCL20, CCND3, CD200, CD9, CDK2AP2, CEBPB, CFD, CHEK1, CHPT1, CHST1, CITED2, CKB, CLNS1A, CLPB, COL1A2, COMP, CORO1A, COTL1, CRELD2, CRLF1,
CTSZ, CXCL13, CXCL14, CYBB, CYCS, CYP4B1, CYTL1, DBN1, DEFA4, DES, DFFB, DHCR24, DHCR7, DIRAS3, DLD, DLST, DLX2, DNAJA3, DNAJC7, DYNLT3, EBP, EIF1AY, EIF2S3, EIF5B, EXOC5,
FADS2, FAM110B, FCMR, FUCA1, FXYD3, FXYD6, G0S2, GALNS, GANAB, GLIPR1, GNA11, GOT1, GPX3, GRB14, GSN, GSTM3, GTF2H4, HACD1, HBEGF, HDHD5, HIBCH, HIGD2A, HINT1, HLA-DMA, HLA-DPA1,
HLA-DPB1, HMOX1, HS3ST2, IER3, IFI27, IFI30, IFITM1, IFRD2, IGFBP2, IGFBP5, IL13RA2, IL27RA, IMPA2, IRF8, ISCU, ISG15, ISG20, ISOC1, ISYNA1, ITGA6, ITGB3, JAG1, KCTD12, KLF5, KLHDC2,
KRCC1, LAPTM4B, LIF, LIN37, LMO3, LPXN, LSM5, LTA4H, LTB, LTBP1, LTBP3, LY6H, MAOA, MAX, MGP, MMP9, MOAP1, MPO, MRPS16, MSN, NARS2, NCAM1, NCBP2, NDUFS8, NELL1,
NFKB2, NKX3-1, NOLC1, NOSIP, NPM3, NQO1, NR4A2, NRXN3, NTRK2, NUPR1, OLFM1, PAK1, PARP2, PCK2, PCLO, PCP4, PLPP1, PLPP3, POLR2I, POPDC3, PRKCB, PRPF19, PRPF4, PRR7, PRUNE2,
PSAP, PTHLH, PTPRCAP, RAB13, RAB23, RAMP1, RBP1, RETREG2, RGCC, RGS5, RHOB, RIDA, RNASET2, RPL26L1, RUBCNL, S100P, SAT1, SCARA3, SCRG1, SCUBE2, SDC4, SDF2L1, SEC14L2, SELENBP1, SELENOP,
SERHL2, SERPINI1, SFTPB, SIX1, SLC26A2, SLC29A2, SLC35E2B, SLC3A1, SLC7A8, SMTN, SNX7, SOX11, SOX4, SOX9, SPARCL1, SPP1, SST, STAB1, SYNGR3, TAF9B, TESK1, TFPI2, THBS4, TIAM1, TLR4,
TM2D1, TMEM259, TNC, TOB1, TOMM34, TPD52L1, TRAPPC3, TSPAN7, TSPYL5, TXNDC9, UBQLN2, UCP2, VAT1, VCAM1, VEGFA, VPS28, WIF1, WSB1, ZBTB18, ZG16, ZIC1
